Organism: Homo sapiens
Source: Harmonizome dataset NIBR DRUG-seq U2OS MoA Box Gene Expression Profiles
Set type: drug perturbation
Association: gene-drug perturbation associations by differential expression of gene following drug perturbation
Measurement: gene expression by RNA-seq

Increased expression (14):
- ATP6V0B (ATPase H+ transporting V0 subunit b)
- PXMP2 (peroxisomal membrane protein 2)
- MYL6 (myosin light chain 6)
- RPS9 (ribosomal protein S9)
- RPL30 (ribosomal protein L30)
- CRYAB (crystallin alpha B)
- THOC6 (THO complex subunit 6)
- ID3 (inhibitor of DNA binding 3)
- PTP4A3 (protein tyrosine phosphatase 4A3)
- TNNI3 (troponin I3, cardiac type)
- MYL2 (myosin light chain 2)
- NPC2 (NPC intracellular cholesterol transporter 2)
- HDAC5 (histone deacetylase 5)
- LSM7 (LSM7 homolog, U6 small nuclear RNA and mRNA degradation associated)

Decreased expression (5):
- ADRM1 (ADRM1 26S proteasome ubiquitin receptor)
- CALB2 (calbindin 2)
- CCDC93 (CCC complex scaffolding subunit CCDC93)
- HNRNPUL2 (heterogeneous nuclear ribonucleoprotein U like 2)
- DCTN1 (dynactin subunit 1)

Gene set: AB-87-KC82_10uM
Dose=10uM, 4-(4-Methylphenoxy)-2-phenylthieno[3,2-d]pyrimidine, Prostanoid EP4 Agonists targeting PTGER4 (Novartis, 2768262)
Link: https://pubchem.ncbi.nlm.nih.gov/compound/2768262
